Organism: Mus musculus
Source: Enrichr library RNAseq Automatic GEO Signatures Mouse
Set type: genes differentially expressed between conditions of a GEO RNA-seq study

Up-regulated or higher (250):
5730409E04Rik, AC132444.1, Actl6b, Actn1, Adamts14, Adamts8, Adap1, Add2, Adgrf5, Ahsg, Alpl, Alx3, Ankrd24, Apba2, Apln, Arhgap10, Arhgef40, Armcx4, Asic1, Ass1, Atcay, Aurkc, Bag2, Baiap2l1, Bcorl1,
Bdh1, Bmp1, Btbd35f5, Cacnb3, Carmil3, Cbs, Ccdc106, Ccdc142, Ccnjl, Cd19, Cdcp1, Cdk6, Ckap4, Clec12b, Clic6, Cntfr, Coa7, Col11a1, Col27a1, Coro2b, Crb2, Crispld2, Ctnnal1, Cyp1a2, Cysrt1,
Dab1, Dbn1, Ddah1, Ddx41, Dennd3, Dgka, Dhcr7, Diras1, Dlg5, Dlk1, Dmrtc1c1, Duoxa2, E230025N22Rik, E2f8, Eef2k, Efs, Eif4ebp3, Emp2, Entpd2, Epb41l1, Epha10, Erbb2, Esrrb, Fads2, Fasl,
Fgf7, Fndc3c1, Foxn4, Fsaf1, Fscn1, Fut2b, Fv1, Galnt12, Gata5, Gdf10, Gdf11, Galt, Gins3, Gm10323, Gm10521, Gm10916, GM11518, Gm11847, Gm13245, Gm15128, Gm15823, Gm15899, Gm16209, GM17404, Gm20852,
Gm21136, Gm2223, Gm27021, Gm28036, Gm28530, Gm29666, Gm42791, Gm5622, Gm5796, Gm6161, Gm7247, Gm8108, Gm8116, Gm8181, Gm8865, GM9747, Gnat2, Gorasp1, Gsta3, Hcn4, Homer2, Hoxa13, Hoxb9, Hspg2, Htr1d,
Il22ra1, Irf6, Itga9, Kcnk1, Kcnk5, Kcns1, Kcnv2, Khdrbs3, Kirrel1, Ldlrad3, Lef1, Lhx4, Lin28a, Lrfn1, Lurap1, Lzic, Map1b, Map3k6, Ebf3, Marveld2, Mgll, Mlxipl, Mmab, Msi1, Mtcl1,
Mybl2, Mycl, Myh6, Myo1h, Myom2, Nat8l, Nav3, Ncoa1, Nkain1, Npr2, Ntrk1, Nuak1, Nudt15, Otof, P4ha2, Pam16l, Pax7, Pcyt2, Pdp2, Phka1, Pkp4, Pla2g12b, Plekha6, Plekhg1, Plg,
Pofut1, Pop1, Prkn, Prmt5, Prss16, Prss3b, Psmb7-ps2, Ptk2b, Pycr1, Rabif, Rarg, Rasgrp1, Rasl10b, Rassf3, Rbm24, Rbmy, Rbmyf8, Rhox4a, Rhox4d, RP23-108H19.3, Rspo1, Rusc1, Sack1a, Scd4, Scn11a,
Sco2, Tdh, Aig1, Sfi1, Sfrp2, Sh3d19, Slc24a4, Slc24a5, Slc25a1, Slc27a4, Slc32a1, Slc38a5, Slc6a17, Slc6a4, Slc7a6, Slc7a9, Snx33, Sohlh2, Sorl1, Spocd1, Src, Srl, Srrm3, Stra8, Tgfb3,
Timm8a1, Tle6, Tmed2b, Tmem151b, Tmem164, Tmem274, Tnxb, Tom1l1, Trak1, Trim43b, Trpc4, Txndc5, Usb1, Ush1c, Vill, Vmn1r53, Wdhd1, Zan, Zdhhc24, Zfp458, Zfp808, Zfp981, Zfp991, Zfp997, Zfp998

Down-regulated or lower (250):
1700003F12Rik 1700020N15Rik 1810030O07Rik 2610524H06Rik 4930503L19Rik 4930544D05Rik 6820431F20Rik Adamts18 Ado Adrb2 Angptl7 Arhgap24 Arhgap42 Aspn Axl Azin2 Barhl2 BC048507 Brinp1 Btbd35f11 C87414 Caly Casq1 Cbln2 Ccdc179
Ccdc200 Ccdc28a Ccdc7a Ccl12 Ccl3 Ccl4 Ccl8 Cd109 Cd180 Cd209g Cd28 Cd300ld5 Cd80 Cdc50b Ch25h Chrna4 Clec12a Cndp2 Cnnm1 CT868723.1 Ctse Ctsh Cxcl13 Cxcl9 Cybb
Cyp4v3 Dcaf8l Dcxr Ddx60 Disp3 Dmrt2 Dnajc10 Dusp6 Dut Egr2 Eva1b Evi2a Fam149a Fam229a Fam43b Fbxo3 Fmn2 Fndc7 Foxc2 Foxl1 Fpgt G530012D18Rik Garin1a Gas2 Gbp5
Gm10413 Gm12161 Gm12222 GM13225 Gm14150 Gm14151 Gm17771 Gm18537 Gm2026 Gm21627 Gm26566 Gm26920 Gm3012 Gm35549 Gm3654 Gm3676 Gm37240 Gm42715 Gm4764 Gm4841 Gm5616 Gm7970 Gm8127 Gm9892 Gm9923
Gpm6a Gramd2b Grem2 Grm3 H2-T22 Hck Herpud1 Herpud2 Hexb Hmox1 Hnrnpll Htr7 Ier5 Ifi211 Ifih1 Ifnar2 Igf2 Igflr1 Igha Ighj4 Ighm Ighv1-26 Ighv1-55 Ighv1-64 Ighv3-6
Igkc Igkv14-111 Igkv4-91 Ikbke Il10ra Il11ra3 Il16 Ints6l Iqcf3 Iqcf4 Irx1 Itgb5 Itm2c Jchain Jdp2 Kcna2 Kcnc2 Klhl41 Klra2 Krt18 Krt8 Ldb3 Lfng Lilra5 Lpcat2
Lpl Lratd2 Ly86 Mab21l2 Manba Mars2 Mettl17 Mpzl2 Msn Mzb1 Naaa Naip6 Nckap1l Nfkbid Nim1k Nkain4 Nol4 Nudt16l2 Nupr2 Nxnl2 Oxct2b P2ry12 P3r3urf Paqr5 Pcbd1
Pcdh7 Pcyox1l Pgp Plbd1 Plk3 Plvap Pnrc1 Pou2af1 Ppfibp2 Ppp1r2-ps1 Ppp1r2-ps7 Ppp1r2-ps9 Prg4 Prm1 Proc Psd4 Ptger4 Pttg1ip2 Rab4a Rasl11a Rcsd1 Rnft1 RP24-447D19.2 Rtl4 Saa3
Samd11 Samt1c Samtor Scn7a Serpinb9 Shisa2 Siah1a Slamf9 Slc17a9 Slc35a1 Slc66a2 Slitrk4 Smok4a Speer1f Spin2c Spmap2l Spmip4 Spry1 Srpk3 Ssbp2 Syt16 T Tcirg1 Tgfbr2 Tlr2
Tlr3 Tlr9 Tmc8 Tmem151a Tmem176b Tnfrsf8 Tnp1 Tor3a Trim8 Tssk6 Ubb-ps Unc45b Upf3b Vsig8 Wfikkn2 Zdhhc14 Zfp419 Zfp53 Zfp593os Zfp600 Zfp703 Zfp708 Zfp979 Zfp980 Zic1

Gene list: Robustness Spermatogonial Hyperactive Hras GSE129493 1
Study: GSE129493
